CBX2 KO MOUSE GSE29485 CREEDSID GENE 380 UP
Mus musculus (genes given as human orthologs), ChEA3 benchmark signatures

Content: genes that go up after a single transcription factor is knocked out, knocked down or overexpressed (GEO study)

Genes (230):
GCNT1 PTN DACT1 LHFPL6 SLC2A9 NAALAD2 LRRTM4 CLCA1 ZBTB8B DKK2 PPP1R36 ZEB2 FOXC1 FAM171B EGFLAM ACKR3 PLSCR2 ID2 CDC50B SELENOM ENPEP HMGCLL1 IRAG1 PGM5 HOXA2
CCN4 TENT5A NEFL PRR5L TTR BMP4 BNC1 ITM2A COL5A2 FBN2 ADAMTS20 ADAMTS6 FRAS1 RBP4 COL6A2 GUCY1B1 COL6A3 B3GNT9 ALX1 KCNAB1 SFRP1 TENM3 TWIST1 F3 LRATD1
ITGB8 GNG8 UPK3B KIF26B LDB2 CCDC158 SCRN1 PLOD2 RBMS3 S100A8 COLEC11 NEGR1 SEMA3D COL1A2 PTGER4 BMP6 RNF150 TMTC2 VEGFD TSHZ3 COL4A6 IGIP POSTN AMPD3 TNC
CRISPLD1 ADCY2 NET1 CADPS2 MUC16 IL5 ST6GAL2 LINGO1 MGP TGFB3 ACOT7 PCDHB9 SERPING1 FCGRT FOXP1 AMY1A BMPER SLIT3 RAI2 MC2R PPP1R3B LRRN4 KCNQ5 S100A4 TGM2
THBS3 ENPP6 HIC1 MEIS2 FAH HOXA1 BICC1 PCDHB3 UPK1B CNTN6 TCF23 UNC5D ALCAM AFP CD55 LPIN1 ID4 PCDHB17P TRIM63 ZCCHC12 MFAP4 FMOD COL3A1 TMCC3 COL8A2
HOXA5 OLFM4 PGAP4 TNFSF13 PTH1R C1QTNF3 NDRG2 GUF1 COL6A1 FLRT2 TENM4 IL33 CAPS2 BHLHE40 PDZRN4 CALML4 PODXL2 PARM1 HSPA2 ASTN1 LIFR ISLR BMI1 MMP2 PBX3
MEI4 ASIC2 TMEM178A PCDH19 ACE2 GDF10 CFH IL1RAPL1 PRNP B3GNT8 SHISA3 LTBP1 TEKT2 S100A6 OLFML2B UNC5C AKAP12 RNF112 ADAMTSL4 G6PC2 GUCY1A1 RAB33A CDH11 TBX18 MGAM
NEFM ECM1 B3GLCT RBM46 NHSL2 SFRP2 PPARGC1A FREM2 MN1 HTR2B VLDLR COL1A1 SNED1 CLSTN2 PROCR CYP7B1 AGTR2 CDHR4 HOXC10 COL4A5 ANO1 PAMR1 TMEM45A GATA5 RXFP2
FXYD1 CCNB1IP1 ALB PLEKHA6 CPZ KCNT2 ANO4 CILP CRISPLD2 KRT19 HDAC8 ADGRB3 SMARCA2 FBLN2 RND3 PTGS1 LGI3 S100A9 KCNJ8 ARHGAP20 NBEA DDX4 RARB GRHL1 COMMD3
DNM3OS EFEMP1 OLFML1 ASIC1 ZMYM6
